Ags Helicobacter Pylori P12 GSE73226 1
Homo sapiens, Enrichr library RNAseq Automatic GEO Signatures Human

Study: GSE73226
Set type: genes differentially expressed between conditions of a GEO RNA-seq study

Up-regulated or higher (250):
AASDHPPT, AGFG2, AKAP1, AMACR, AMOTL1, AP5S1, ARHGEF17, ARHGEF39, ARRB1, ASB13, ASPM, ATF7IP, ATF7IP2, AURKA, AUTS2, B4GAT1, BCL11A, BEND3, BORA, BRD8, BUB1B, C1GALT1, C21orf58, C9orf152, CACHD1,
CALHM5, CAMK2G, CCDC88C, CCNB1, CCNF, CDC42EP4, CDCA2, CDCA7, CENPC, CENPF, CEP295, CEP68, CIT, CKAP2, CNKSR3, CNTRL, COG2, COG8, COQ8A, CPT2, CXXC5, DAB2, DAB2IP, DACT1, DBF4,
DBP, DCLRE1A, DCP1B, DENND2B, DIS3L, DOLK, DPYSL2, DTL, DTX4, E2F2, E2F8, EDAR, EEF2K, EHMT2, EME1, ENOSF1, EPHA4, EPHB3, EPN3, ETV5, FAM117B, FAM217B, FAM53B, FANCM, FBXO30,
FGD3, FIGN, FOXP1, FSAF1, FUT1, GATA4, GIGYF1, GPAM, GPR39, GPSM2, GPX8, GRAMD1B, HMGA2, ID2, INCENP, ISL1, ITPKB, JADE1, JARID2, JMY, KANK1, KANK2, KAT14, KBTBD7, KCNK5,
KIF18A, KIF18B, KIF20A, KIF2C, KITLG, KLHDC7A, KLHL8, LETMD1, LIMK2, LMO4, LPIN2, LRP8, LRRC8D, MANEA, MAP3K4, MAST3, MGAT3, MID1, MIOS, MIS18BP1, MMACHC, MOCS1, MYLIP, NAA40, NBPF11,
NCOA2, NDC80, NEIL3, NEU3, NHSL1, NKD1, NOL4L, NR1D2, OARD1, ORAI3, ORC1, OVOL2, PANK1, PAQR8, PDE4DIP, PDGFRA, PELI3, PHF6, PHLPP1, PIAS1, PIF1, PIGM, PIK3C2B, PIK3R1, PIK3R3,
PIWIL2, PKD2, PKDCC, PKP2, PLEKHA6, PLEKHA7, PLLP, PLPP3, PMS2, POFUT1, POFUT3, POLD3, PPARGC1A, PPARGC1B, PPFIBP2, PPM1H, PROSER1, PRR12, PRUNE1, PSRC1, PTCD2, PTCH1, PYGO2, RAB11FIP4, RAB17,
RBBP8NL, RCOR3, REV3L, RFC1, RGS3, RHNO1, RHOBTB1, RNF144B, RNF26, RPRD2, RSBN1L, SACK1D, SDC1, SESN1, SETDB2, SIN3A, SKP2, SLAIN1, SLC22A5, SLC25A38, SLC26A2, SLC35E2B, SLC39A14, SLC40A1, SMAD6,
SNCAIP, SOX12, SOX2, SPATA7, SPC24, SPHK2, SSTR1, SYNJ2BP, TAB1, TBC1D14, TBC1D30, TEF, TENT5C, TGFBR2, THAP8, TIGD2, TIPE1, TMEM177, TMEM97, TNFRSF19, TNRC18, TNRC6B, TOE1, TRIM24, TRIM68,
TRMT1L, TROAP, TTK, TUBA5P, UBTF, UNC119B, UNC5CL, USP19, USP27X, USP38, WDR81, WFS1, XPC, XYLT2, ZBTB40, ZFP36L1, ZMYM3, ZNF318, ZNF362, ZNF488, ZNF608, ZNF618, ZNF692, ZNF703, ZNRF3

Down-regulated or lower (250):
ABTB2, ACTG1, AGO2, ANKLE2, ANKRD36C, ARHGAP23, ARHGAP42, ARHGEF18, ARHGEF2, ARL8A, ATF3, B4GALT5, BACH1, BAIAP2, BAIAP2L1, BCAR1, BCL3, BDKRB2, BHLHE40, BIRC2, BIRC3, BMI1, BNIP3L, C1orf116, CACNG8,
CARD10, CAVIN1, CDC42EP2, CDH1, CDK7, CDR2L, CFLAR, CHAC1, CHD2, CHMP1B, CHSY1, CLDN1, CLDN4, CORO1C, CREB5, CSRP1, CTTNBP2NL, CXCL8, CYP1A1, DAPK3, DDIT4, DLGAP4, DOT1L, DUSP10, DUSP4,
ECE1, EGFR, EGLN3, EHD2, EHD4, ELF3, EMP1, EMP3, ERO1A, ERRFI1, ETS1, EXPH5, EXT1, EZR, F2RL1, F3, FAM219A, FEM1C, FHIP1A, FHL2, FOSL2, FOXO3, GCH1, GJB3, GPAT3,
GPRC5A, GPRC5C, HIVEP2, HK2, HOMER1, HSPB8, IER5, IFFO2, IGF1R, IL32, IL4R, IL6ST, INSIG1, INSIG2, IRF6, ITGA2, ITGA5, JMJD6, KANSL1, KCNK1, KCTD10, KCTD11, KDM3A, KLF4, KLF5,
KLF6, KRT17, KRT80, LACTB, LAMB3, LAMC2, LDHA, LDLR, LIF, LIPG, LMO7, LPIN1, LRATD2, LRRC8A, LRRFIP1, LURAP1L, LUZP1, MAFF, MALL, MAPK7, MIDN, MIMS1, MNT, MSANTD3, MXD1,
MYADM, MYH9, MYO1E, NAB1, NAMPT, NCEH1, NDEL1, NDRG1, NEDD9, NFATC2, NFIL3, NFKB1, NFKB2, NFKBIA, NOCT, NUMBL, OCLN, OSMR, OTUB2, OVOL1, OXSR1, P4HA1, PALLD, PANX1, PDGFB,
PDK1, PDLIM7, PDP1, PEDS1, PFKFB4, PHLDA1, PHLDB2, PIM1, PLAT, PLAUR, PLEC, PLEKHG2, PNPLA8, PNRC1, PPFIA4, PPP1R18, PPP2CB, PPP2R5B, PRSS22, PTPRH, PXDC1, RAB11FIP1, RAB8B, RABGEF1, RASA2,
RASGRP3, RELB, RHOF, RHPN2, RIOK3, RIT1, RLF, RND3, RNF19A, RNF19B, RNF223, RNF24, RP11-456N14.6, RYBP, S100A16, S100A6, SAT1, SAV1, SBNO2, SDC4, SDCBP, SEMA4B, SFN, SGMS2, SH3RF1,
SHB, SLC16A3, SLC20A2, SLC2A1, SMAD3, SNAI1, SOS1, SOX21, SPATS2L, SQSTM1, SRF, STK10, SVIL, SYNJ2, TACSTD2, TAGLN, TBC1D10A, TCAF2, TES, TICAM1, TIPARP, TM4SF1, TMEM217, TNFAIP3, TNFAIP8,
TNFRSF10A, TNFRSF12A, TNFRSF21, TNIP1, TP53INP2, TRIB1, TRIM16, TRIM29, TRIM47, TSC22D2, TUBB2A, TUFT1, TXNRD1, UBASH3B, UGCG, UPP1, USP53, VCL, YOD1, ZBTB21, ZNF644, ZNF654, ZNF697, ZSWIM4, ZYX
